GSE153871 4 V 3 CYTARABINE HUMAN
Homo sapiens, Enrichr library RummaGEO DrugPerturbations 2025

Study: GSE153871
Set type: genes differentially expressed after treatment with a drug or compound
Resource: https://rummageo.com/

Up-regulated or higher (145):
- GDPD1 (glycerophosphodiester phosphodiesterase domain containing 1)
- CA2 (carbonic anhydrase 2)
- LYPD5 (LY6/PLAUR domain containing 5)
- PGPEP1 (pyroglutamyl-peptidase I)
- MOGAT3 (monoacylglycerol O-acyltransferase 3)
- MMP1 (matrix metallopeptidase 1)
- MAF (MAF bZIP transcription factor)
- MYCT1 (MYC target 1)
- ITGA7 (integrin subunit alpha 7)
- ASS1 (argininosuccinate synthase 1)
- MMP15 (matrix metallopeptidase 15)
- GREB1 (growth regulating estrogen receptor binding 1)
- GPRC5B (G protein-coupled receptor class C group 5 member B)
- LZTS1 (leucine zipper tumor suppressor 1)
- MLC1 (modulator of VRAC current 1)
- CDHR1 (cadherin related family member 1)
- MRC2 (mannose receptor C-type 2)
- MIMS2 (mitochondrial inner membrane structural 2)
- COL9A2 (collagen type IX alpha 2 chain)
- DNAJA4 (DnaJ heat shock protein family (Hsp40) member A4)
- PGM5 (phosphoglucomutase 5)
- TP53I11 (tumor protein p53 inducible protein 11)
- PDZD7 (PDZ domain containing 7)
- SEMA3F (semaphorin 3F)
- KIRREL2 (kirre like nephrin family adhesion molecule 2)
- DNAH10 (dynein axonemal heavy chain 10)
- KRABD2 (KRAB domain containing 2)
- PLCD1 (phospholipase C delta 1)
- NMNAT2 (nicotinamide nucleotide adenylyltransferase 2)
- CEACAM1 (CEA cell adhesion molecule 1)
- SDC1 (syndecan 1)
- ITGA8 (integrin subunit alpha 8)
- DEF6 (DEF6 guanine nucleotide exchange factor)
- SLC27A2 (solute carrier family 27 member 2)
- PNKD (PNKD metallo-beta-lactamase domain containing)
- CYTH4 (cytohesin 4)
- RPS6KA6 (ribosomal protein S6 kinase A6)
- GASK1B (golgi associated kinase 1B)
- JUP (junction plakoglobin)
- DCLK1 (doublecortin like kinase 1)
- SYTL5 (synaptotagmin like 5)
- KCNH2 (potassium voltage-gated channel subfamily H member 2)
- AGAP2 (ArfGAP with GTPase domain, ankyrin repeat and PH domain 2)
- FBXL16 (F-box and leucine rich repeat protein 16)
- SYP (synaptophysin)
- SLC7A8 (solute carrier family 7 member 8)
- GDF15 (growth differentiation factor 15)
- QPRT (quinolinate phosphoribosyltransferase)
- FUCA1 (alpha-L-fucosidase 1)
- ASRGL1 (asparaginase and isoaspartyl peptidase 1)
- LGALS7B (galectin 7B)
- RAB6B (RAB6B, member RAS oncogene family)
- VWA5A (von Willebrand factor A domain containing 5A)
- SLC12A8 (solute carrier family 12 member 8)
- MATN2 (matrilin 2)
- HEPHL1 (hephaestin like 1)
- CFAP251 (cilia and flagella associated protein 251)
- SLC2A10 (solute carrier family 2 member 10)
- PDE5A (phosphodiesterase 5A)
- PPM1H (protein phosphatase, Mg2+/Mn2+ dependent 1H)
- CHST6 (carbohydrate sulfotransferase 6)
- DACT3 (dishevelled binding antagonist of beta catenin 3)
- DRAXIN (dorsal inhibitory axon guidance protein)
- TM7SF3 (transmembrane 7 superfamily member 3)
- SUGCT (succinyl-CoA:glutarate-CoA transferase)
- CACNA1G (calcium voltage-gated channel subunit alpha1 G)
- NHLH2 (nescient helix-loop-helix 2)
- WSCD2 (WSC domain sialate O sulfotransferase 2)
- PSTPIP2 (proline-serine-threonine phosphatase interacting protein 2)
- SLC2A3 (solute carrier family 2 member 3)
- PLEKHH2 (pleckstrin homology, MyTH4 and FERM domain containing H2)
- AFF3 (ALF transcription elongation factor 3)
- SEMA4G (semaphorin 4G)
- GSN (gelsolin)
- ASTN2 (astrotactin 2)
- HR (HR lysine demethylase and nuclear receptor corepressor)
- COL8A1 (collagen type VIII alpha 1 chain)
- LAMP3 (lysosome associated membrane protein 3)
- FBXO2 (F-box protein 2)
- TAFA2 (TAFA chemokine like family member 2)
- PDE1C (phosphodiesterase 1C)
- TCAF1 (TRPM8 channel associated factor 1)
- DTX1 (deltex E3 ubiquitin ligase 1)
- INSYN1 (inhibitory synaptic factor 1)
- SYNPO2L (synaptopodin 2 like)
- CDPF1 (cysteine rich DPF motif domain containing 1)
- SLC30A3 (solute carrier family 30 member 3)
- CTCFL (CCCTC-binding factor like)
- EBI3 (Epstein-Barr virus induced 3)
- NATD1 (N-acetyltransferase domain containing 1)
- CLSTN3 (calsyntenin 3)
- ATOSB (atos homolog B)
- ACTBL2 (actin beta like 2)
- CDC42BPG (CDC42 binding protein kinase gamma)
- DBNDD1 (dysbindin domain containing 1)
- CCDC148 (coiled-coil domain containing 148)
- KLK6 (kallikrein related peptidase 6)
- SLC25A29 (solute carrier family 25 member 29)
- SSC4D (scavenger receptor cysteine rich family member with 4 domains)
- ITIH5 (inter-alpha-trypsin inhibitor heavy chain 5)
- GALNT5 (polypeptide N-acetylgalactosaminyltransferase 5)
- DDR2 (discoidin domain receptor tyrosine kinase 2)
- TRIML2 (tripartite motif family like 2)
- KAT2B (lysine acetyltransferase 2B)
- UBE2L6 (ubiquitin conjugating enzyme E2 L6)
- INKA2 (inka box actin regulator 2)
- ACSS3 (acyl-CoA synthetase short chain family member 3)
- NCKAP5 (NCK associated protein 5)
- DGKK (diacylglycerol kinase kappa)
- MYRF (myelin regulatory factor)
- COL11A1 (collagen type XI alpha 1 chain)
- DGKA (diacylglycerol kinase alpha)
- LRRN1 (leucine rich repeat neuronal 1)
- PLEKHG4B (pleckstrin homology and RhoGEF domain containing G4B)
- TRO (trophinin)
- SLAMF7 (SLAM family member 7)
- COL17A1 (collagen type XVII alpha 1 chain)
- LYPD6 (LY6/PLAUR domain containing 6)
- LRATD1 (LRAT domain containing 1)
- CDK5R2 (cyclin dependent kinase 5 regulatory subunit 2)
- SERINC2 (serine incorporator 2)
- ZFYVE1 (zinc finger FYVE-type containing 1)
- PDK4 (pyruvate dehydrogenase kinase 4)
- PADI4 (peptidyl arginine deiminase 4)
- CHST15 (carbohydrate sulfotransferase 15)
- STON2 (stonin 2)
- AASS (aminoadipate-semialdehyde synthase)
- GALNT18 (polypeptide N-acetylgalactosaminyltransferase 18)
- B3GAT1 (beta-1,3-glucuronyltransferase 1)
- PADI3 (peptidyl arginine deiminase 3)
- PRPH2 (peripherin 2)
- SLC16A12 (solute carrier family 16 member 12)
- SRCIN1 (SRC kinase signaling inhibitor 1)
- RASGEF1A (RasGEF domain family member 1A)
- MAMDC2 (MAM domain containing 2)
- SLC22A17 (solute carrier family 22 member 17)
- PNMA2 (PNMA family member 2)
- LINGO1 (leucine rich repeat and Ig domain containing 1)
- RRM2B (ribonucleotide reductase regulatory TP53 inducible subunit M2B)
- UBE2QL1 (ubiquitin conjugating enzyme E2 QL1)
- SCN4B (sodium voltage-gated channel beta subunit 4)
- PBXIP1 (PBX homeobox interacting protein 1)
- KLF9 (KLF transcription factor 9)
- CADM1 (cell adhesion molecule 1)
- MMP12 (matrix metallopeptidase 12)

Down-regulated or lower (1857):
NOP56 MZF1 C2orf76 PHF19 ATRAID FAM20C AURKA PSMC1 PPP1R7 WIZ NUS1 KIAA2013 TTC27 ADRM1 MOGAT1 EEF1B2 KIF4A WDR33 SCG5 PRPS1L1 CRTC2 TNPO1 KCTD15 AKAP8 TMBIM4
HTATSF1 PPP1R14B NDUFS7 PIGH DNPEP SHISA5 EHD1 TMEM89 NDUFB7 LYAR NOL7 ELOA EXOSC5 POTEF API5 PELP1 KPNA3 TAF1B RBMS1 RINT1 SMAP1 RTN4IP1 EIF3E KPNA1 FERMT1
NFIB SRMS ERI3 MAF1 TENT5B RPP40 RBM27 PRMT3 FOXJ3 GPR137 HSP90AB1 SRP68 NELFCD GPR39 GMEB2 ETF1 TRA2A NUDT3 EIF3G TSEN2 TRAP1 TSR1 FAM168B MCL1 NRL
MEPCE ABCE1 PNPT1 FERMT2 URI1 TMTC4 SAAL1 ELOF1 EIF4A3 SMAD2 FOXD1 MARS2 PRPF3 PUF60 DEK INTS10 TUSC1 TAF7 CEP20 BLMH CAPN2 LMNB1 RRP7A MEX3D RPIA
ATRIP ENTR1 MRM2 AJUBA DNAJC9 PSME3 SBNO2 SLC5A6 STK11IP NAA20 LRRC4C GNPDA1 GOSR1 NCBP2 FAM217B NRBP1 SHB CHMP2A CRLS1 HARS1 CLPP SCLY WDR5 MAPKAPK2 ZFAND2B
MYG1 SRFBP1 DR1 WDR18 CERS2 BOLA2-SMG1P6 SNRPA PGAM4 RUFY1 RFT1 PRLR NOB1 MRPL20 NCK2 PIAS4 POLR3D SLC25A21 MRPL3 WBP11 ZC3H3 RNLS PTMA NKRF DPH6 WTIP
SNRNP40 VMA12 OSGEPL1 NDUFS6 BCCIP BNIP1 TMEM43 UTP15 MOGAT2 CDCA4 WDR75 PDCD5 AK8 PAIP1 NRDE2 TRAF1 MEX3B CARS1 PCBP1 RNPS1 ZBTB12 CACTIN DCBLD1 THAP4 DHX30
THG1L SMARCD1 FUT8 RELB DKC1 CAPN15 AGPS XRCC5 MUL1 CSTF2 H3-5 PPIL2 MTREX FRMD6 PPIH HOOK2 NOP58 CLNS1A MRPS10 XRCC6 VPS35L ANKMY1 MAGEB1 ZPR1 PRKRA
HDDC2 RPS11 POLR1D KHDRBS1 UHRF1 TBL3 EIF2S3 TRMT61B NDUFS4 PRMT5 METTL9 PES1 OAZ1 ILF3 DNAJB12 RPL38 MED24 RUVBL1 ATP5PB ARRDC2 ATAD3B PLK1 SPRYD7 THAP12 PAK4
AKR1A1 SPOP B4GALT2 EPC2 TIMM23B NOP16 PDSS1 YBX1 NRF1 NCDN UBTF UNG MCM7 SUMO1 HMGB1 THBS1 CHST10 CDK16 GFM1 ZSCAN5A SET SF1 HSPE1 USP15 DBF4
RPS19BP1 PEX14 COQ8A UCK2 XRN2 ZNF22 YTHDF2 DDX39B DAGLB STX4 EIF4A1 KARS1 ATP5F1B DNAJC2 IPO11 ZFR SLC29A1 ZC3H15 NR1D2 LRIG1 SRSF4 C8orf58 TMEM39B SLC39A11 CAPZA1
VASP TIMCC KLHDC4 FBRSL1 KRT75 WDR1 GAR1 L3MBTL2 ZGPAT VOPP1 MACO1 LRPPRC TAX1BP3 PRDX1 LTV1 RPS4X ALDH16A1 CCDC85C NPR2 RIOX2 RPL5 YWHAZ CCT5 SNUPN CENPO
RBM42 NAPSA AP3D1 TOX4 MCRS1 DOHH HGH1 ZNF140 MEMO1 EEF1A1 USP39 ZCCHC7 TMEM50A CYCS RNF145 EFHD2 IMMT POLDIP2 BOD1 PYDC1 GPATCH3 SLC35F2 ALKBH8 BRD2 PARK7
WARS2 EIF4B SLC30A2 SUPV3L1 CDC16 PMVK PRPF19 CABP5 E2F2 MRPL58 ING5 EIF3J ZNF689 TFAM ABCB8 AAR2 EEF2 AKT1S1 NETO1 SOX12 TUBGCP3 ALKBH2 PDCD2L MYNN NSFL1C
PCCB CCDC86 HNRNPL XRRA1 PPM1G GTF3C2 UTP18 CNOT3 MTHFD1L YARS1 RTCB MYBL2 COA7 ARL4A CDK8 TIMM22 PREB DARS1 TRPV3 SETMAR UQCC2 EMILIN2 ZNF703 NOC2L CCNB1
FAU MYC MTIF3 METAP1D H4C15 MCMBP ESD SRSF7 VXN TCF7L1 FUBP1 POLD1 SQLE CFDP1 BCL11A ECHDC1 PSMD11 RAB8A SMIM11 PTP4A2 VIM MRPS23 TTK EIF4E2 PSMB7
RPL13A MRRF SART1 RWDD1 LSG1 GAGE1 EMP3 ANKH PPRC1 URM1 DHX15 ARF1 HMGCS1 CLUH PEX5 ALG3 PSMA5 RPL32 COPS4 YWHAE TENT4A HBS1L TEAD4 HNRNPM ZNRF2
POLRMT DNTTIP2 BCKDHA GAS6 MAGEA3 DENR CAMKK1 SYNCRIP KCNE2 PCBP2 BRF2 RTN4 TRIM8 ABCF2 ZCWPW1 NPM3 ZDHHC14 UTP25 OTUB1 MCM4 SLC52A2 FTL TFPI ZNF668 MMS19
NONO SSU72 ACTR5 CBX8 NACC1 NR1H2 ARRDC3 TAF6L NKAPD1 PPP2R2D FBXO5 DUSP7 FSCN1 WDR45B CNN2 BCS1L TBCE AAAS TRIP13 KYAT3 SLC25A26 UBL4A GGNBP2 ABCC4 NAA38
EIF2A NME2 CT45A10 SERBP1 METTL16 XPO4 PIBF1 SLC1A5 RPUSD4 TRMT61A PRMT6 MED16 NDUFAF2 SDC4 PABPC1 NELFA GLRX5 EIF4EBP1 CHRAC1 EMC8 DDX41 KIF2C PLCXD1 CHERP PAGR1
UBXN8 WDR4 DCAF13 RABL3 MPDU1 MYO1B CTNNBL1 INHBA SLTM NSRP1 MRPL11 SYDE1 KDM1A IPO4 BEND3 NSUN2 OLA1 RPS20 MICOS13 COX11 SFSWAP BYSL ACTG1 NDUFA12 UTP6
INTS14 DNAJC10 MB21D2 RRM2 ANXA2 ARFGAP2 TMA16 PUS1 CCAR1 ARIH2 AHCY MON1A TPM1 VPS26C KCNN4 EIF3D PARVA FAM204A ZZZ3 DDX54 CCDC97 MRPL9 IBA57 PRDM10 SMN1
DYRK1A DPEP2 POLD2 EIF2B5 BTBD3 PITPNB RPUSD2 CHD1L NDC1 ARMC6 DUS3L NCOA5 MRPL38 STRN4 ARF6 MLLT1 ARPC4-TTLL3 ALG1 UBE2S SLC25A6 RRP1B BUB1B CCNJL CCDC47 RAB42
CHMP7 ETS2 TIMM13 NFYA RMDN3 CDKN2C XTBD1 WDR62 MAK16 SNU13 GART PARPBP GTPBP8 AP3S1 DNMT3A MIX23 RRP8 RBM19 HDGF SND1 MAGEA4 QTRT2 UTP20 PDSS2 QTRT1
RHOB FASTKD2 G6PC3 JADE1 UAP1 DERL1 GAGE12C SEPHS1 NVL NOP14 METTL13 UBE2J2 MARS1 FBXW8 MTRR PMM2 H2AC6 COPZ1 TMEM115 DIS3L2 USP3 ALG5 CALM3 OGFOD3 HAX1
XXYLT1 TGIF2 PPIL1 WTAP NCLN ANP32E PRELID1 RCBTB2 NOL6 SRSF6 SRSF1 NUP93 ELAC2 BIRC5 COQ8B NOC3L NIFK POLR2E NME6 MMADHC RASA3 NAA10 FARSB DMAC2 ID4
PDAP1 ZNF574 PPP2R3C PFDN1 LANCL2 PRKAG1 AP5S1 RPL36 VAV1 AVEN RPF1 SLC35H1 NIP7 GCFC2 HNRNPU SZRD1 KBTBD4 MRTO4 METTL1 RPL3 APBA3 CUTC CNDP2 EIF2S1 PPP4C
KAT5 RSL1D1 PLK2 TARDBP FBXO17 RNF115 EBNA1BP2 TAF5L FSTL3 RAD23A DNAJC7 GPAT3 VARS1 NDUFAF6 AK2 PGK1 SLC43A2 GPATCH4 CLMP PUM3 COPS3 MLST8 TANK HMMR MANBAL
PINX1 MRPL39 RPS10-NUDT3 HNRNPC LRRC59 DVL1 CWC27 PARP1 AFMID SDAD1 TSR2 REXO1 POFUT1 POLR1E DCTN4 RAB5C RAB2A KRR1 UBE2N R3HCC1 ARPC2 BMP6 RPF2 KPNB1 SRF
SLC16A1 H1-2 FBXO11 CDK7 ATIC WRAP53 PRPF6 TATDN1 DCAF4 B9D2 CUL4A FASTKD1 COA1 HTR1F SLC7A5 U2SURP MVK SNX12 ANXA7 GPAT4 PRR22 CDV3 ZNF653 ELOVL1 TMEM126A
UBE2V1 POLR3C SPRYD3 COL5A3 COMMD9 NABP1 LIF MACROH2A1 NAP1L1 PSMC6 TAGLN2 IMPA2 DDX10 KIFC3 CEBPZ TOMM40 TP53RK ERN1 PSMD1 GSR UBE2Z PQBP1 YRDC U2AF1 MIMS1
VPS51 UBXN2A PITHD1 CSK USP43 PABPC4 UBIAD1 MED26 PKP4 ZNF263 TARBP2 NELFB BAIAP2 RPL35A CYP51A1 GFUS ARTN UBP1 GNB1L MISP OSGEP CTDNEP1 PSMD8 ZNF367 CTPS1
MRPS31 CCNA2 GLIPR1 QSOX2 RPS2 NLRP2B RPL35 SRPRB EFTUD2 AUP1 RBM8A SHLD2 CTBP2 MSL2 NSMAF KLF2 KCNMA1 CTDSP1 PLAAT1 PSMD12 SSRP1 USPL1 GPN1 RAB1B PPIL3
SGF29 TUFM PTPN18 PSMA4 APH1A DDX3X DGCR2 PARP6 USP14 TMEM87A RABEPK PSMC5 SLC43A3 CHURC1-FNTB ARB2A RCL1 HNRNPLL NFYC ZFAND1 ARHGEF1 DDX49 USP7 LDAH CBX2 HNRNPD
TRIP10 RPL27 WNT7B SKA3 ZFP36L1 MTHFD2 RRP15 DOLPP1 KPNA4 MRPS15 SLC25A13 STAC CAPNS1 DNAJA3 DNAJC5 RBMX PNO1 SAP30BP COPS7B AFG3L2 WDR46 UBE2L3 CLINT1 COPS5 RGMB
POLR3H MAP2K7 RPL11 RAN RAD23B CCT4 LIMS1 PAN3 TIMM50 PSMA6 CPSF6 UFC1 DDX56 ISY1-RAB43 MCM9 MALSU1 TSSC4 IPO5 P3H4 TIMM10 GOLGA7 UBE2I CD44 TP53 MED6
HJURP DDX39A HNRNPH1 ANXA3 DAZAP2 ABCF1 DPP3 WRNIP1 RNF139 KLF6 CCNI SMARCA4 ZNF628 RBM26 CSDE1 VRK2 EIF5AL1 TMED1 PPP1R8 PHAX STAMBPL1 NUBP2 LRRFIP1 KRTAP11-1 BABAM1
USP21 GORASP2 HIRIP3 UFD1 CREB1 GAGE12D MTMR2 NAF1 RPN1 UBE2R2 MRPS17 RRP9 RBM22 GATAD2A HYLS1 RPS27A GPR132 EBPL ZCCHC3 SDHB ZBTB7A PFN2 ZDHHC18 TLCD1 KLHL21
TRA2B NHEJ1 VDAC3 RALY RACK1 MFSD12 MIS18A ATE1 PIM3 MTCH2 SKP1 DCTPP1 SNRPD2 C1QBP SSNA1 FGF1 SH2D5 ZNF84 CITED1 RPL14 ATP6V1E2 FJX1 DTD1 WBP4 CD2BP2
USF2 CPNE1 RTEL1 NDRG1 H2AZ2 PRPF31 PSMC2 NSA2 MRPL15 XAB2 GPS1 VCP RPE TTLL12 LMAN2L POLR1G PGAM5 AATF RPL9 RAB1A R3HDM4 NDUFB9 NUP107 HNRNPK EZR
GNB1 ITPK1 BPNT2 TFRC CMSS1 RPL8 CSNK2A2 NAA25 TOMM22 WDR77 LYSET TKT TDP1 SAFB2 ERLIN1 CLIC1 TFF1 SMARCD2 YWHAH NUDT15 INO80 BOLA2B LMNA DAZAP1 STK11
HIRA RPL26L1 CBLL1 FZR1 UBE2E3 E2F6 USP40 CELF1 COQ7 RPS9 DHX37 RAB7A SMPD4 RPS14 CCT8 HSPA8 PAK1IP1 RCHY1 DGKZ FARS2 CDCA8 KPNA2 KEAP1 NOLC1 ZBTB45
COX20 TRMT6 RANBP3 MAP2K3 AAMP EXOSC10 SPHK2 SLC9D1 HNRNPAB ZNF787 LMNB2 DDX51 DHRS2 CUL3 DDX46 NTM TIMM23 UBXN6 REPS1 RUVBL2 TRIM27 RAB21 NUP62 TXNDC5 NT5C
C8orf33 HSPBP1 DDX18 AMPD2 MSH6 ATP2B1 STK25 RSL24D1 TCEA1 RCC1 BMS1 NME7 SRRT DNAJC11 PYCR1 CYRIB ANKLE2 PSMC3 DNTTIP1 DPH2 GNG12 ORC5 RNASE1 GTPBP6 BOP1
DNAAF5 TFB2M SNAPIN UPF3A BFAR MRPS27 RPL31 LRRC14 SEPTIN2 HSPA9 SF3B1 TOE1 SH3GL1 ATAD3A LSM14A CCT7 PMEPA1 TDG FMNL1 SMYD2 RARS1 PTTG1IP CNOT7 ZBTB35 SGO2
PWP2 CHTOP SLC4A1AP NUFIP1 RPS7 ACTR3 EIF5 COPS2 SLC19A1 RBM3 BCAP31 EGLN1 PPP4R3B NME1 MCM5 UBE2D3 LAMB3 DIMT1 NEDD4 VPS52 PAICS RBM4 ALDH1L1 YWHAB ATG3
TCF25 SRXN1 TYW3 EPHB1 CPSF1 ABRAXAS2 POMP NRAS PPP2CA CITED2 SEC63 VTA1 CDC123 EIPR1 CCAR2 TRIM44 DCPS KLF16 FOXC1 IDH3B GUCA1B TTC4 ARL6IP1 CLPTM1 COX10
AP4B1 SRRD MCTS1 ELP3 WDR76 SCYL1 TMEM183A CTDP1 PSMF1 REV1 UTP14A CXXC1 TWNK TMEM268 ERMARD LAS1L HNRNPH3 BACC1 PSMD4 ADISSP RPL30 DPH1 CBX1 KRI1 EIF3C
ELAVL1 DHX34 SLX9 PPP4R1 MAP7D1 ZNF511 TBL1XR1 RPS12 HMGN2 SPNS1 BNIP3 MKKS RPP30 SCFD2 PSRC1 PEA15 LARP4B BUD31 TOMM20 SF3B2 USP36 RBM14-RBM4 GRB2 SMG9 NAT10
GTPBP4 RBM10 PITX1 BZW1 NDUFAB1 MED28 EIF4H APEX1 RPL15 SVBP ANXA10 MAD1L1 PI3 MAZ NFKBIA MGAT5B NOC4L ELL DPP9 PLEKHA3 RNASE3 RSU1 AIFM1 PHF5A MRPS2
DDRGK1 TFAP4 GPATCH1 CTNNA1 SLC2A1 RNASEH1 SCAF1 XPOT PSMB2 RCC2 THOC6 RNF167 CCT3 WDR43 PPP1CA CENPS-CORT MARCHF3 TTC1 ANP32A LRR1 TUBA1C ERAL1 CD83 TFDP1 HNRNPA1
PPA1 MPHOSPH10 SP3 PRMT1 WDR70 RRS1 MRPL48 RRP12 H2BC12 CLPTM1L F13A1 RPS6KA4 DTNB ANAPC7 AIMP2 CCNQ CWC22 MMP9 GNL2 RNF220 PRCC GNL3L UBE2M PLPBP SCAMP2
GPR176 POLDIP3 SLC9B2 FAM222A IRF1 PYCR3 MRPL1 NOL12 PIGU MRPL45 C19orf25 ADSL THOC1 SEC61A1 RNF10 EOLA2 NOP2 NFKBIB PSMD14 LAP3 SUGP1 GTF2F1 GPS2 CAB39L PCMT1
RPL27A FTSJ3 PTX3 DDX23 RXRB TMEM147 ZNF598 ZFP36L2 RANBP9 METTL5 FSTL1 DHX16 PCIF1 MRPS18B TLCD3A GFER C12orf43 ERVK3-1 SLC20A2 PDS5B ELP5 PHC2 FASN GCNT2 LYRM4
SLC25A15 RPL17-C18orf32 HCCS RABEP2 TCERG1 PTDSS1 KIFC1 COTL1 EIF3I RIOK1 NUCKS1 RXYLT1 DBN1 UBE2V2 STK24 ZSCAN25 PA2G4 BAG1 COQ2 RNF130 HNRNPA0 RNF126 DCTD ANXA5 ENO1
PCGF6 DPF2 ULK3 CNNM3 MTFP1 UBA2 TRMU NIPSNAP2 TUBB6 MEN1 KIF23 VEZF1 EIF3K TXNL1 SNX17 SRSF3 LHPP FBXL3 U2AF2 RPS6 POLE3 COASY NPM1 ADI1 WDR13
ADIPOR2 SPATS2L DAPK3 MYBBP1A KLF11 QRSL1 FIZ1 G3BP1 AFG2B FBL IFRD2 DLG1 ULBP3 CDCA5 DDX1 SCAMP4 MED15 TRMT10A MAP3K4 TONSL TYMS MRPL12 TXNDC12 SURF2 ILF2
RPL4 COLGALT1 EIF3B EEF2KMT KNOP1 SLCO4A1 PUM2 SERPINB8 ELK4 CDK4 ING3 RIOK2 SFPQ UBA52 CCNY SLC25A5 C11orf58 CWC25 AKAP1 TAF4B RPL12 MRPL54 TGFBI TRMO RAB10
METTL4 SURF6 SUPT4H1 PTPN2 COA8 CCT2 MRFAP1 IMMP2L ZNF207 WDR35 EEF1AKMT4 DCUN1D5 RPTOR ALG14 STEEP1 AIFM2 FADD WDR74 MAPRE1 TARS1 CNOT2 CDC5L NADK ALKBH5 ROBO4
JMJD8 ZNF622 TRIM41 RNF216 LLPH RPL7 PPT1 PRPF38A FCF1 FRMD5 NHP2 SCARF1 REPIN1 HAUS7 TM9SF1 CTAG2 AK6 TNFRSF11B ZNF768 CTBP1 RAD21 NGDN TMED2 HNRNPA2B1 ALYREF
TPM4 PLRG1 SAPCD2 ACVR1 PAFAH1B1 ACTL6A BRF1 PRKRIP1 QTMAN PYM1 PSMB6 ZNF638 SUV39H1 POLR2J C1orf174 MT1E RFFL TIMM44 XPO1 RPS13 PDCL3 TRIM28 HNRNPR CHAF1A LONP1
PLP2 MRPL35 CDC20 INTS11 ZNRD2 COIL RAB34 TDRD3 TK1 FSAF1 BIRC3 EEF1D HDAC9 RSAD1 EIF6 TPRA1 SMARCB1 SAP18 SYMPK UGP2 PICALM NAA60 TOMM70 CDC42EP1 EIF2B1
RECQL4 HOXD9 ANKHD1-EIF4EBP3 HSF1 EGLN2 UBQLN1 RPL21 VARS2 CEP63 CAP1 BRD4 CAPZB AP1M1 HMBS DHX35 B3GALT1 PSMD3 EIF2B4 SMYD5 YWHAQ ATF5 RAI1 MAGEA12 DPEP3 RALB
PWWP3A METAP1 BCLAF1 LDHA RYK PTRHD1 DYNC1I2 KXD1 TUBGCP2 CDC25B HDHD5 PRKAB1 BZW2 MRPL4 PDGFC NOL10 CIRSR NOL11 RHOA CTU2 TMEM109 PPP6R1 RSRC1 PUS7 CARM1
RPL6 GPBP1L1 TMEM192 HMGN1 EIF2AK1 SQSTM1 CCT6A RCC1L TRAPPC2L YJU2 MTA1 HNRNPA3 PWP1 TNIP1 HM13 IMP4 HNRNPF CC2D2A INTS15 CHEK1 MTIF2 MTF2 POLR3G PPP2R2A PDCD2
CTDSPL2 SEPTIN9 DTYMK ANAPC15 CDC34 DOT1L MRPS22 LYN RPS5 DUS4L-BCAP29 UBE2D2 RPL18A PHF23 WDR12 COMMD10 RPS25 ARHGDIA KIF22 HMGCR OXNAD1 SUMO2 MRPS24 SLC3A2 SMARCA5 PPAN-P2RY11
COMMD7 RPS23 FLVCR1 LRTM2 SART3 GET3 CENPB TPM3 MSRB3 POLR1B ZBTB2 BAHD1 GTF3A DUT INPP5A CLIC4 EMD EXOSC3 PPP2R1A SF3A3 IKBKE HSPD1 RNASEH2B SGTA LAYN
HS6ST1 LDLRAD3 CYB5R4 SAMD1 TOMM6 MCM3 RPS18 TOP1MT LIAS GTF2E2 EEF1AKMT2 EIF2D POLR2C ZNF146 SF3A2 POLR3E MRPL21 EPS15L1 CWF19L2 SLC35B2 SRSF2 MAGEA8 CNN3 BCL7B RTF2
SEC14L3 TAF6 RARS2 BTN3A3 CSNK1G2 CS DDX27 MCRIP1 HMCES NOG CCDC124 KIF20A H3-3B SAE1 IQCJ-SCHIP1 UBA5 PDHB FNTA NMT1 STIP1 GPR108 PSMD6 PIGW NXT1 GAPDH
MCUR1 GIPC1 SARS2 KTI12 KHSRP TMEM250 HPS4 RPL37 HMGA1 CLN6 EMG1 DHX9 PPIF AARSD1 VDAC1 BUB1 RNFT2 ETS1 ANP32B WDR6 DUS1L PLAA MCM6 PSG4 GATB
KAT7 PSMC4 SHMT2 SAFB POLR3B PEF1 CCDC137 GRID1 RAB35 PTBP1 RIN2 PHF14 FOXF2 HDAC3 PKM HUS1 METAP2 NLE1 PLIN4 PSPC1 GPN2 ZNF639 FLAD1 STARD7 TMEM204
SNAPC2 VPS72 TCP1 MRPS7 GMEB1 INF2 SACK1D CNKSR3 TADA2A SLC25A2 PSMA7 SFXN4 CDYL NFKB1 UBAC2 PPP1CC RBBP4 RP9 SMU1 USP5 IMPDH2 GCDH MSL3 PRPF40A TUBB
RPS10 SEH1L TUBA1B RFC5 SSBP4 ARHGAP11A PLEKHJ1 HDAC7 ZNF784 TMEM18 TMX2 PMPCA CGB8 SPA17 SPPL3 ILK NUP35 SMARCE1 WDR3 DNAJC17 LNP1 SENP3 CNBP RANBP1 MRPL40
CDC23 HSD17B10 SLC35B1 ADAMTS1 NUDC YES1 CARD10 GRWD1 MRPS18A ARL6IP4 PHB1 MID1IP1 PHB2 QKI TOMM5 SLC12A9 CDC42SE2 ECSIT BOK NACA TBCB AKT2 COPRS FUS ZYX
BCL2 KCMF1 LOC112694756 C19orf33 EWSR1 PHF10 FARSA
